Organism: Homo sapiens
Source: Harmonizome dataset LINCS L1000 CMAP Signatures of Differentially Expressed Genes for Small Molecules
Set type: small molecule perturbation
Association: gene-small molecule associations by differential expression of gene following small molecule perturbation
Measurement: gene expression by L1000 assay

Increased expression (39):
1060P11.3, ACTN1, AK1, ANXA3, ANXA5, ARL6IP5, CD59, COCH, CPS1, CTH, CYP1B1, DEGS1, EIF1AY, FABP5, FOLR1, HOXC6, IGFBP6, ITGBL1, KRT14, ME1, NFIB, NPY, PLS3, PRDX2, PRSS3,
RBP4, RCN1, RPS26, S100A2, SCML1, SIRT3, SLC7A11, SORD, STXBP2, TBC1D4, TGFBR2, TNFAIP8, TNFRSF10B, TSPAN8

Decreased expression (40):
NCAM1, ERBB4, CLEC2B, TMSB15A, CPE, S100A9, TRIM2, ACKR3, SCARB2, BUB1B, GRB7, H1-2, MMP2, ZNF91, VTCN1, DFFA, APBB2, HBE1, DHRS2, S100A8, PPP2R3A, MX1, EGFL6, SUSD4, PEG10,
EGR1, BTG2, SPARCL1, ADGRL2, EZR, AKAP12, PMM2, NREP, RNASE2, BEX4, NRCAM, H2BC8, CADM1, XIST, ELANE

Set: BRD-K73437736_Azlocillin sodium salt_PC3_6.0_h_10.0_um
